Organism: Rattus norvegicus
Source: Enrichr library DrugMatrix
Set type: genes differentially expressed in rat or human cells and tissues after a compound
Resource: https://ntp.niehs.nih.gov/drugmatrix/

Up-regulated or higher (299):
Rpe65, Alb, Dio1, Ubl4a, Fbp1, Aldh6a1, Pyroxd2, A2m, Psat1, Stap2, Creld2, Nme2, Sult1e1, Serping1, Mrps16, Cmpk1, Selenow, Park7, Nqo1, Gnmt, Rpl29, Sds, Rpl18, Pnrc2, Hmg20b,
Acox1, Abhd14b, Bri3, Cyp17a1, Herpud1, Cxcl1, Rps19, Ndufb5, Gchfr, Lcat, Ptgis, Mrps24, Vmp1, Copb2, Vegfa, F5, Atp5pb, Fh, Serpina3n, C7h8orf82, Cd63, Acaa1b, Sdf2l1, Xirp1, Hspa8,
Scp2, Pemt, Kdelr2, Mtarc2, Timm8a1, Slc2a2, Sec11a, Sar1b, Atp5mc1, Nrbp2, Rps6, Rheb, Zeb1, Luc7l2, Hadh, Itpa, Glul, Tmem205, Ndufb8, Ppp1ca, Nupr1, Net1, Dhrs1, Pabir1, Ndufs7,
Decr1, Sult1a1, Nme1, Ppa1, Sult2a1, Orm1, Gne, Rps3a, Trappc6a, Tpt1, Ang, Anapc2, Osbpl9, Itih4, Pxmp2, Uqcrc2, Rbis, Cpt1a, Mdh2, HSD3B, Immt, Gemin6, Babam2, Manf, Cib2,
Cyp2c6, Arf4, Ftcd, Mrpl30, Fkbp1a, Rps11, Ahcy, Btf3, Cdo1, Bet1, Cops9, Serpina3c, Nedd8, Micos10, Cd3d, Psmd6, C4bpb, Acp3, Gys2, Cideb, Smim14, Fgb, LOC679725, Hpn, Mrps12,
Bsg, Adi1, Sult1b1, Mcee, Gtf2h5, Myd88, Usp5, Tceal8, Ndufb11, Itih3, Mbl1, Tpsb2, Sars1, Ndufa5, Hsd3b7, Sec31a, Fkbp11, Dnd1, Pbld1, Npm1, Copa, Acad8, Ca5a, Rdh16, Atp5f1a,
Gars1, C4bpa, Epcam, Gmppa, Ndufs2, Rps8, Pold4, Aadat, Rack1, Tmt1a, Atp5mf, As3mt, Eef1b2, Atp6v0b, Farsb, Tm4sf4, Prodh1, Pfkfb1, Arg1, Echs1, Rpl10a, Sert1, Asgr2, Thada, Pfdn1,
Ctsh, Lamtor2, Rpl39, Psmd3, Serpina11, Eif2s2, Hoga1, Ube2l6, Plau, Dmgdh, Rps20, Stat3, Zfp598, Agt, C1qbp, Atp6v1f, Cox14, Sec22b, Snrpel1, Sephs2, Kgd4, Cd302, Mrpl53, Apoa1, Tacr1,
Ncln, Proc, Mat1a, Ctdsp1, Nipsnap1, Trappc13, Lurap1l, Auh, Erp29, Grpel1, Pck1, Atp5f1d, Usp18, Atp5po, Stard10, Atp5mc3, Tnfrsf9, Cycs, Larp4b, Timm13, Ubl3, Rpl32, Polr2i, Gabarap, Eci3,
Lamp1, Rab5if, Arl1, C9, Akr1a1, Hacl1, Pgam1, Mrps14, Nit2, Slc27a2, C5h1orf210, Mgat3, Cnpy3, Stat2, Kdelr1, Dpys, Pacc1, Mtch2, Plpbp, Gadd45a, Pnpla2, Pacsin3, Slc37a4, Ephx2, Esd,
Eif3h, Klkb1, Wbp1l, Slpi, Eif4ebp1, Serpina3m, Hsbp1, Fah, Ssna1, Bckdhb, Gdi2, Pitpnm1, Ndufb7, Npy1r, Fmo5, Gdf15, Cyp1a2, Glyatl2, Uqcrh, Emc3, Hmox1, Cth, Maf1, Arf5, Churc1,
Ak3, Slc40a1, Tmem147, RGD1561181, Rbm17, Xylb, Akr1d1, Oas1k, Tnfaip1, Isyna1, Unc5a, Fabp7, Mrps7, Hbs1l, Acox2, Asns, Slc26a8, Cxxc5, Psma6, Hsd17b2, Rps10, Pcca, Ppp2r1b, Uox

Down-regulated or lower (301):
Aadac, Abcc2, Abi1, Acaa2, Acadl, Acadm, Acly, Acsl1, Acsl3, Acsl4, Acss2, Adh1c, Adipor2, Adora3, Adtrp, Aif1, Akr1c14, Alad, Alas2, Alcam, Aldh3a2, Aox1, Apcs, Apoa2, Apoa5,
Apoc1, Apoe, Arl2bp, Asgr1, Asic3, Tat, Atp1b1, Atp5mc2, Avpr1a, Azgp1, Bkgd, Bmal1, C1qa, Ca3, Ccdc80, Ccl6, Cd14, Cd74, Cdk1, Cdkn1a, Cept1, Ces1c, CES5, Chmp5, Cisd1,
Clk4, Clpx, Cmbl, Coa5, Comt, Cox7b, Cpb2, Cpn1, Crem, Crot, Ctsf, Cul3, Cxcl12, Cxcl9, Cyp2a2, Cyp2c22, Cyp2e1, Cyp2f4, Cyp3a18, Cyp3a23-3a1, Cyp4f6, Cyp51, Cyp7a1, Ddc, Depp1,
Dhrs3, Dhtkd1, Dnase1l3, Dpp4, Dpyd, Dram2, Dstn, Dus1l, Dusp2, Dusp3, Ebp, Echdc2, Ehhadh, Eif2s1, Eif4g2, Eif5, Emc10, Enpp3, Ephx1, F10, Fabp1, Fads1, Fads2, Fahd2a, Fam120a,
Fbxw5, Fcna, Fetub, Flna, Fth1, G0s2, G6pc1, Gamt, Gbe1, Gck, Gckr, Gclc, Gjb1, Gjd2, Glod5, Gpat4, Gpha2, Grhpr, Gsta2, Gstm1, Gsta3, Gstt3, Gucy1b2, H1f0, Hacd2, Hadhb,
Hao2, Hmga2, Hmgn1, Hnrnpm, Hp, Hrg, Hspa5, Hspb3, Ibsp, Icam1, Id2, Inmt, Insig2, Insyn1, Ip6k1, Isca2, Itm2c, Jtb, Kank1, Katnbl1, Kcna2, Kctd6, Pnp, Kmo, Lage3,
Lamp2, Ldha, Ldhal1, Lgals8, Lhpp, Lipc, LOC100125365, LOC120101643, Lrp1, Ltap1, Lypla1, Macrod1, Macroh2a1, Mag, Maob, Map2k5, Map4k3, Mgst1, Mif, Mpc1, Mrpl15, Mrps5, Msmo1, Mtarc1, Mtus1,
Mvd, Mvk, Nfe2l2, Nfib, Npc2, Nr1h3, Nr1h4, Nrep, Nsdhl, Osgin1, Pah, Papolb, Papss2, Pdia3, Pecr, Peli1, Pgap6, Pgk1, Pgrmc1, Pgrmc2, Pigr, Pitpnb, Pkdcc, Pklr, Plaat3,
Plg, Plpp3, Pmpca, Pmvk, Pnrc1, Pon1, Ppp1r3c, Prodh2, Prph, Prpsap2, Psma4, Psma5, Psmb3, Psmb4, Psmb7, Psmc2, Psmd2, Psmd5, Psme1, Psme4, Pttg1ip, Pxmp4, Ran, Rarres2, Rbm8a,
Rbp1, Rbpms2, Reln, Retsat, RGD1564906, RGD1565157, RGD1565889, Rida, Rita1, Rnaset2, Rnls, Rpl23, Rps15, Rps17, Rrp7a, RT1-Da, RT1-DMb, Samm50, Sc5d, Sccpdh, Selenof, Selenop, Serf2, Serpina10, Serpind1,
Shmt2, Sigmar1, Slc22a1, Slc22a18, Slc22a7, Slc25a25, Slc39a8, Slc7a9, Slco2b1, Snw1, Sod1, Sparc, Sptbn1, Srd5a1, Ssx2ip, Stac3, Stmn1, Stmp1, Sub1, SULT1C1, Sumo3, Tagln2, Tbce, Tcp1, Tln2,
Tm9sf2, Tmed7, Tmed9, Tmem176a, Tmem97, Tram1, Tsc22d1, Tsku, Tst, Ttn, Tubb4b, Txn1, Txndc15, Tyrobp, Ubqln1, Ugp2, Ugt2b15, Vkorc1, Vps51, Vtn, Wfdc2, Xpo7, Zfp260, Zfp354a, Zfp36l1

Gene set: Itraconazole-1093 mg/kg in Corn Oil-Rat-Liver-1d
